Down-regulated Genes In Cerebellum Of Dox Treated FRDAkd Vs WT Mice At 20 Wk GSE98790
Homo sapiens, Enrichr library HDSigDB Human 2021

Study: GSE98790
Set type: gene signatures collected for Huntington's disease research
Resource: https://www.hdinhd.org/

Genes (23):
- MAF (MAF bZIP transcription factor)
- CX3CL1 (C-X3-C motif chemokine ligand 1)
- DPY30 (dpy-30 histone methyltransferase complex regulatory subunit)
- FXN (frataxin)
- DCAF7 (DDB1 and CUL4 associated factor 7)
- RAB31 (RAB31, member RAS oncogene family)
- FMOD (fibromodulin)
- GPRC5B (G protein-coupled receptor class C group 5 member B)
- LAPTM5 (lysosomal protein transmembrane 5)
- CPSF4L (cleavage and polyadenylation specific factor 4 like)
- TNC (tenascin C)
- IGFBP5 (insulin like growth factor binding protein 5)
- SNX4 (sorting nexin 4)
- ADD1 (adducin 1)
- FAM76A (family with sequence similarity 76 member A)
- BBLN (bublin coiled coil protein)
- CYB5R3 (cytochrome b5 reductase 3)
- DPP3 (dipeptidyl peptidase 3)
- LRP11 (LDL receptor related protein 11)
- MREG (melanoregulin)
- SPAG1 (sperm associated antigen 1)
- PFKL (phosphofructokinase, liver type)
- PPT1 (palmitoyl-protein thioesterase 1)
